# Indacaterol (maleate)_HEC-1-A

Organism: Homo sapiens
Source: Harmonizome dataset Tahoe Therapeutics Tahoe 100M Perturbation Atlas
Set type: drug perturbation
Association: gene-drug perturbation associations by differential expression of gene following drug perturbation
Measurement: gene expression by RNA-seq

Indacaterol (maleate) perturbation in HEC-1-A cell line (Tahoe Therapeutics)

Increased expression (100):
- OGA (O-GlcNAcase)
- VCL (vinculin)
- GBE1 (1,4-alpha-glucan branching enzyme 1)
- NRIP1 (nuclear receptor interacting protein 1)
- MYH9 (myosin heavy chain 9)
- PRELID2 (PRELI domain containing 2)
- ANKRD10 (ankyrin repeat domain 10)
- ATAD2 (ATPase family AAA domain containing 2)
- PLEKHB2 (pleckstrin homology domain containing B2)
- FHIP1A (FHF complex subunit HOOK interacting protein 1A)
- APP (amyloid beta precursor protein)
- PPP1R15A (protein phosphatase 1 regulatory subunit 15A)
- MARCHF6 (membrane associated ring-CH-type finger 6)
- TMSB4X (thymosin beta 4 X-linked)
- B2M (beta-2-microglobulin)
- CUL3 (cullin 3)
- RTN4 (reticulon 4)
- UBQLN1 (ubiquilin 1)
- RPL14 (ribosomal protein L14)
- TM9SF3 (transmembrane 9 superfamily member 3)
- HNRNPA2B1 (heterogeneous nuclear ribonucleoprotein A2/B1)
- RRAS2 (RAS related 2)
- ARHGAP5 (Rho GTPase activating protein 5)
- PHF3 (PHD finger protein 3)
- EIF4A2 (eukaryotic translation initiation factor 4A2)
- FUS (FUS DNA/RNA binding protein)
- HIVEP2 (HIVEP zinc finger 2)
- ACSL3 (acyl-CoA synthetase long chain family member 3)
- HSPA8 (heat shock protein family A (Hsp70) member 8)
- UBP1 (upstream binding protein 1)
- LAMC2 (laminin subunit gamma 2)
- ANKRD17 (ankyrin repeat domain 17)
- XPO1 (exportin 1)
- TNRC6A (trinucleotide repeat containing adaptor 6A)
- KDM3A (lysine demethylase 3A)
- GPCPD1 (glycerophosphocholine phosphodiesterase 1)
- FGD6 (FYVE, RhoGEF and PH domain containing 6)
- CEP95 (centrosomal protein 95)
- MATR3 (matrin 3)
- RYK (receptor like tyrosine kinase)
- KDM6A (lysine demethylase 6A)
- QKI (QKI, KH domain containing RNA binding)
- USP53 (ubiquitin specific peptidase 53)
- ABTB2 (ankyrin repeat and BTB domain containing 2)
- TRIO (trio Rho guanine nucleotide exchange factor)
- GCC2 (GRIP and coiled-coil domain containing 2)
- PALS1 (protein associated with LIN7 1, MAGUK p55 family member)
- ITGA2 (integrin subunit alpha 2)
- SDC4 (syndecan 4)
- RASA2 (RAS p21 protein activator 2)
- MAPK8 (mitogen-activated protein kinase 8)
- LRRFIP2 (LRR binding FLII interacting protein 2)
- CORO1C (coronin 1C)
- STRN3 (striatin 3)
- TAX1BP1 (Tax1 binding protein 1)
- TMED2 (transmembrane p24 trafficking protein 2)
- HNRNPH1 (heterogeneous nuclear ribonucleoprotein H1)
- NEK7 (NIMA related kinase 7)
- DHX36 (DEAH-box helicase 36)
- TJP1 (tight junction protein 1)
- LUC7L2 (LUC7 like 2, pre-mRNA splicing factor)
- EIF3A (eukaryotic translation initiation factor 3 subunit A)
- PCLO (piccolo presynaptic cytomatrix protein)
- FAM13B (family with sequence similarity 13 member B)
- ROCK1 (Rho associated coiled-coil containing protein kinase 1)
- PPP3R1 (protein phosphatase 3 regulatory subunit B, alpha)
- RASA3 (RAS p21 protein activator 3)
- ZMYM2 (zinc finger MYM-type containing 2)
- APLP2 (amyloid beta precursor like protein 2)
- GPATCH8 (G-patch domain containing 8)
- ERRFI1 (ERBB receptor feedback inhibitor 1)
- ARGLU1 (arginine and glutamate rich 1)
- AFDN (afadin, adherens junction formation factor)
- CHIC2 (cysteine rich hydrophobic domain 2)
- TOP2B (DNA topoisomerase II beta)
- SPTAN1 (spectrin alpha, non-erythrocytic 1)
- MAP2K1 (mitogen-activated protein kinase kinase 1)
- SMURF2 (SMAD specific E3 ubiquitin protein ligase 2)
- EIF4B (eukaryotic translation initiation factor 4B)
- TMEM41B (transmembrane protein 41B)
- STAT1 (signal transducer and activator of transcription 1)
- CYP51A1 (cytochrome P450 family 51 subfamily A member 1)
- TIAL1 (TIA1 cytotoxic granule associated RNA binding protein like 1)
- KPNA1 (karyopherin subunit alpha 1)
- NFKB1 (nuclear factor kappa B subunit 1)
- WIPF2 (WAS/WASL interacting protein family member 2)
- TRA2A (transformer 2 alpha homolog)
- BCAR3 (BCAR3 adaptor protein, NSP family member)
- SMURF1 (SMAD specific E3 ubiquitin protein ligase 1)
- NUP54 (nucleoporin 54)
- AHNAK2 (AHNAK nucleoprotein 2)
- PUM2 (pumilio RNA binding family member 2)
- PTPN1 (protein tyrosine phosphatase non-receptor type 1)
- TMEM245 (transmembrane protein 245)
- WDR43 (WD repeat domain 43)
- CTNND1 (catenin delta 1)
- ELF2 (E74 like ETS transcription factor 2)
- DMXL1 (Dmx like 1)
- ZSWIM6 (zinc finger SWIM-type containing 6)
- WWC1 (WW and C2 domain containing 1)

Decreased expression (100):
GAPDH, HSP90B1, NDRG1, IGFBP3, HSPA5, LDHA, POTEF, HMGA1, PKM, FTL, KRT7, DLC1, DCBLD2, LIMCH1, SVIL, ENO1, ZFP36L1, ANXA1, ZBTB20, EGFR, BPTF, P4HB, GPRC5A, CCND1, EGR1,
PSD3, PABPC1, P4HA1, TOP2A, PDIA3, ALCAM, ANXA2, TMSB10, TPM4, FNDC3B, ACTG1, SIPA1L3, TXNRD1, IGF2BP2, MT2A, RPL28, BICD1, NUCKS1, ASPH, TPI1, HMGA2, RPS6, FTH1, CALR, LOC112694756,
UBE2E2, PHLDB2, FLNB, LMAN1, GNPDA1, HSP90AA1, SPINT2, VCAN, SRGAP1, MYADM, RNF213, PLCB4, MAP4, ITGA3, TTC3, KRT19, DSTN, PFN1, UTRN, ARHGAP29, RPL19, WASF2, RUNX1, PPDPF, ADAM10,
PLEKHA1, S100A6, MKI67, HSPD1, CENPF, CTBP2, RHEX, MBNL2, SEPTIN9, IARS1, RPLP0, DSCAML1, GARS1, PDIA6, ZCCHC7, CANX, GOLGA4, TANC2, VDAC1, FOSB, GNAS, FRAS1, ERO1A, SRRM2, CD44
